Gene list: CRCGN011_HEPG2_24H:D08
Species: Homo sapiens
Database: Harmonizome dataset Carcinogenome Chemical Perturbation Carcinogenicity Signatures
Description: n-vinylpyrrolidone-2 19.8 um perturbation at 24 h in HEPG2 (Carcinogenome)
Set type: small molecule perturbation
Association: gene-small molecule perturbation associations by differential expression of gene following small molecule perturbation
Measurement: gene expression by L1000 assay

Increased expression (49):
- NR1H2 (nuclear receptor subfamily 1 group H member 2)
- BZW2 (basic leucine zipper and W2 domains 2)
- CHMP6 (charged multivesicular body protein 6)
- RPP38 (ribonuclease P/MRP subunit p38)
- CSK (C-terminal Src kinase)
- KLHL9 (kelch like family member 9)
- GPER1 (G protein-coupled estrogen receptor 1)
- P4HTM (prolyl 4-hydroxylase, transmembrane)
- KDM5A (lysine demethylase 5A)
- MELK (maternal embryonic leucine zipper kinase)
- PFKL (phosphofructokinase, liver type)
- TLR4 (toll like receptor 4)
- CHN1 (chimerin 1)
- ATP11B (ATPase phospholipid transporting 11B (putative))
- TIAM1 (TIAM Rac1 associated GEF 1)
- CRTAP (cartilage associated protein)
- CCNF (cyclin F)
- IKBKE (inhibitor of nuclear factor kappa B kinase subunit epsilon)
- RNF167 (ring finger protein 167)
- SSBP2 (single stranded DNA binding protein 2)
- TMSB15C (thymosin beta 15C)
- COQ8A (coenzyme Q8A)
- MYNN (myoneurin)
- NOSIP (nitric oxide synthase interacting protein)
- USP21 (ubiquitin specific peptidase 21)
- DYRK3 (dual specificity tyrosine phosphorylation regulated kinase 3)
- HSPA14 (heat shock protein family A (Hsp70) member 14)
- SCHIP1 (schwannomin interacting protein 1)
- MSRA (methionine sulfoxide reductase A)
- BAX (BCL2 associated X, apoptosis regulator)
- LCN2 (lipocalin 2)
- TRDMT1 (tRNA aspartic acid methyltransferase 1)
- CREB1 (cAMP responsive element binding protein 1)
- STAU2 (staufen double-stranded RNA binding protein 2)
- HLA-DRA (major histocompatibility complex, class II, DR alpha)
- PCDHB3 (protocadherin beta 3)
- PCDHB13 (protocadherin beta 13)
- PFKP (phosphofructokinase, platelet)
- PSME3IP1 (proteasome activator subunit 3 interacting protein 1)
- DEK (DEK proto-oncogene)
- HLA-DMB (major histocompatibility complex, class II, DM beta)
- GPM6B (glycoprotein M6B)
- SNRPB2 (small nuclear ribonucleoprotein polypeptide B2)
- ADNP (activity dependent neuroprotector homeobox)
- ASPSCR1 (ASPSCR1 tether for SLC2A4, UBX domain containing)
- SCN3A (sodium voltage-gated channel alpha subunit 3)
- PCOLCE2 (procollagen C-endopeptidase enhancer 2)
- SLCO4A1 (solute carrier organic anion transporter family member 4A1)
- ZSCAN16 (zinc finger and SCAN domain containing 16)

Decreased expression (51):
- CCNB2 (cyclin B2)
- PPP2R5E (protein phosphatase 2 regulatory subunit B'epsilon)
- MRPS2 (mitochondrial ribosomal protein S2)
- CNDP2 (carnosine dipeptidase 2)
- LDHD (lactate dehydrogenase D)
- IARS2 (isoleucyl-tRNA synthetase 2, mitochondrial)
- CDC20 (cell division cycle 20)
- ST6GALNAC2 (ST6 N-acetylgalactosaminide alpha-2,6-sialyltransferase 2)
- HMGCS1 (3-hydroxy-3-methylglutaryl-CoA synthase 1)
- FDFT1 (farnesyl-diphosphate farnesyltransferase 1)
- MAPK13 (mitogen-activated protein kinase 13)
- GRWD1 (glutamate rich WD repeat containing 1)
- TCTN1 (tectonic family member 1)
- OXA1L (OXA1L mitochondrial inner membrane insertase)
- PKIG (cAMP-dependent protein kinase inhibitor gamma)
- CTNND1 (catenin delta 1)
- VDAC1 (voltage dependent anion channel 1)
- PEG10 (paternally expressed 10)
- IPO13 (importin 13)
- BLCAP (BLCAP apoptosis inducing factor)
- STAT1 (signal transducer and activator of transcription 1)
- CYP51A1 (cytochrome P450 family 51 subfamily A member 1)
- GNA11 (G protein subunit alpha 11)
- TMEM97 (transmembrane protein 97)
- HEATR1 (HEAT repeat containing 1)
- PLEKHJ1 (pleckstrin homology domain containing J1)
- PRPF4 (pre-mRNA splicing tri-snRNP complex factor PRPF4)
- OSR2 (odd-skipped related transciption factor 2)
- SOAT2 (sterol O-acyltransferase 2)
- MRPS15 (mitochondrial ribosomal protein S15)
- RALA (RAS like proto-oncogene A)
- LIAS (lipoic acid synthetase)
- DHCR24 (24-dehydrocholesterol reductase)
- EMILIN1 (elastin microfibril interfacer 1)
- SSRP1 (structure specific recognition protein 1)
- CHMP4B (charged multivesicular body protein 4B)
- GOLT1A (golgi transport 1A)
- DDX42 (DEAD-box helicase 42)
- AMPD1 (adenosine monophosphate deaminase 1)
- PRND (prion like protein doppel)
- SCML1 (Scm polycomb group protein like 1)
- MYH9 (myosin heavy chain 9)
- MAPKBP1 (mitogen-activated protein kinase binding protein 1)
- ACTA2 (actin alpha 2, smooth muscle)
- NID2 (nidogen 2)
- AFG3L2 (AFG3 like matrix AAA peptidase subunit 2)
- IRS1 (insulin receptor substrate 1)
- MRPS17 (mitochondrial ribosomal protein S17)
- ERG28 (ergosterol biosynthesis 28 homolog)
- TSPAN8 (tetraspanin 8)
- ALLC (allantoicase)
